Set: PRDM16 DEPLETION MOUSE GSE35011 CREEDSID GENE 487
Species: Mus musculus
Database: Enrichr library TF Perturbations Followed by Expression
Study: GSE35011
Set type: genes differentially expressed after knockdown, knockout, mutation or overexpression of the named gene
Resource: http://www.ncbi.nlm.nih.gov/geo/

Up-regulated or higher (230):
Abcc1, Abracl, Acta1, Acta2, Actb, Actg1, Actn1, Actn4, Adam9, Aebp1, Ahcyl1, Akap12, Anln, Anp32b, Anxa2, Anxa5, Arpc2, Arpc5, Asns, Basp1, Birc5, C1qbp, Cald1, Calr, Calu,
Ccl5, Ccl8, Ccnd2, Cct5, Cct6a, Cct7, Cd44, Cdk1, Ch25h, Ckap4, Cks2, Clic1, Clptm1l, Cnn1, Cnn2, Cnn3, Col1a1, Col1a2, Col3a1, Col4a1, Col5a1, Col5a2, Col6a3, Copa, Crlf1,
Csf1, Ctsh, Dcn, Dek, Dstn, Dynll1, Eef1g, Efemp2, Eif2s2, Eif3f, Eif4a2, Eif5, Eno1, Errfi1, Esd, Ext1, Fam162a, Fbln2, Fbn1, Fkbp10, Fkbp1a, Flna, Flnb, Fstl1, Fxyd5,
Gadd45g, Gapdh, Gars1, Golga7, Golim4, Grem2, H2az1, Has2, Hmgb1, Hsp90aa1, Hsp90ab1, Hsp90b1, Hspb1, Ifit1, Ifitm3, Il1rl1, Il6, Impdh2, Inhba, Kdelr3, Kpna2, Laptm4a, Lgals1, Loxl1, Loxl2,
Loxl3, Manf, Metrnl, Mfap5, Mif, Mmp14, Mmp2, Mmp3, Morf4l2, Msn, MT2A, Mtpn, Myadm, Myh9, Myl9, Nap1l1, Nars1, Niban2, Nme2, Nop56, Npm1, Nr4a1, Oat, Olfml3, Ostc,
P4ha2, P4hb, Pakap, Palld, Pcna, Pcolce, Pdia3, Pdpn, Pfn1, Pgam1, Pgk1, Phlda1, Pigq, Pkm, Pla1a, Plac8, Plat, Plpp3, Ppia, Ppib, Prg4, Pkd2, Ptges3, Ptgs2, Ptma,
Ptx3, Ran, Ranbp1, Rarres2, Rbbp7, Rbm3, Rcn1, Rnase4, Rnf149, Rpl10, Rpl26, Rpl28, Rpl3, Rpl34, Rpl35, Rpl38, Rpl4, Rpl7a, Rpl8, Rplp0, Rplp1, Rpn1, Rps17, Rps2, Rps26,
Rps3, Rps5, Rps8, Rpsa, Rrbp1, Rrm2, Rsu1, S100a6, SAA3P, Sdc1, Sec13, Septin7, Serpinb2, Serpine1, Serpinh1, Sfr1, Spp1, Sh3bgrl3, Slbp, Slc2a1, Slc39a6, Snx3, Sparc, Srm, Ssr3,
Sumo2, Tagln2, Tceal8, Tcp1, Tfdp1, Tfpi2, Thbd, Thbs2, Thy1, Timp1, Tm4sf1, Tmem45a, Tmsb4x, Tnc, Tpm1, Tpm2, Tpm4, Tpt1, Tspan4, Tuba1b, Tubb6, Ube2c, Uba52, Ugdh, Vcan,
Vim, Wnk1, Ybx1, Ybx3, Ywhah

Down-regulated or lower (306):
Cox6b1 Fxyd1 Cycs Ctss Ndufb3 Uqcrc2 Cox6c Psmb9 H4c3 Hacd2 Mgst1 S100a4 Ndufa13 Sorbs1 Acat2 Cav1 Vti1b Abca1 Gng5 Rras Acadm Hadhb Lgalsl Ndufs2 Gpam
Gpx1 Tob1 Cops9 Tpi1 Idh1 Taldo1 Pabpc1 Atp5f1c Cmpk1 Lgals3 MARC2 Nsdhl Adig Cst3 Uqcrb Cox19 Ndufa3 Mdh1 Iscu Steap4 Cfd Decr1 Ndufs7 Tspo Clec2d
Aco2 Dbi Nme1 Prxl2b Dgat2 Calm2 Ndufv2 Pank3 Gm2a Tax1bp3 Igf1 Ndufa7 Apod Ell2 Pparg Retn Acad11 Atp5f1e Pnpla2 Ak2 Cd302 Cd36 Ndufb9 Cox5a Hmgcs1
Nptn Ndufs5 Mrpl30 Aoc3 Igfbp6 Rpl39l Fasn Acat1 Ctsd Edf1 Phlda3 Higd2a Mrps14 G0s2 Thbs1 Atp5pd Gcsh Dld Aco1 Romo1 Irs1 Scp2 Cyc1 Atp5f1b Ndufs3
Mrpl27 Dazap2 Plod2 Tkt Ndufb5 Ndufv1 Hibadh Cat Lpgat1 Slc16a1 Tuba1a Cdkn2c Serping1 Cox7a2 Gstz1 Pnpla8 Mpc2 Atp5pf Rgcc Atp6v0e Ndufa9 Mmp12 Slc25a3 Cox5b Atp5po
Uqcr11 Gpx4 Dpt Chchd2 Ech1 Lrg1 Cav2 Pcolce2 Ndufb11 Cs S100a10 Mknk2 Lamp1 Atp5mf Ndufa1 Psmb5 Plin2 Mccc1 Apoc1 Ndufv3 Pgd Fabp4 Elovl5 Lpl Chpt1
Cox8a Ephx2 Sncg Chchd10 Gyg1 Cyb5b Pcca Npc2 Uqcrh Prdx3 Mcfd2 Hexa Me1 Rpl39 Ormdl3 Ndufs6 Etfa Higd1c Pdha1 Coxfa4 Srebf1 Grb14 Ccn5 Ppp2r5a Lilrb4a
Dnajc15 Acaa2 Tgm2 Lmo4 Psap Uqcr10 Ndufc1 Hsbp1 Aldh6a1 Btg1 Gpd1 Timm8b Chchd2l2 Rgs2 Ltc4s Thrsp Suclg1 Idh3g Psmb8 Gsn Tecr C3 Hadh Cox14 Psma5
Msrb1 Acss2 Tlcd2 Eci1 H4c8 Bcap31 Hsd17b4 Ndufa12 Ndufb8 Bscl2 Ndufs8 Acsl1 Msmo1 Cox4i1 Uqcrfs1 Nudt7 Lgals3bp Sdha Ap3s1 Cebpa Acly Cavin2 Idh3b Orm1 Atp5f1a
Atp5mk Selenop Nabp1 Ubd Nnmt Pebp1 Cidec Lrrc58 Reep5 Ndufb4 Adipoq Abhd5 Mrpl39 Oxct1 Mgll Cox6a1 Tmem147 Pdhb Dhrs7 Bst2 Glul Prnp Sucla2 Echs1 Emc2
Mrps6 Lpcat3 Fah Acadl Ndufa6 Fdps Ndufab1 Ndufb6 Mrpl12 Sod2 Mpc1 Ndufc2 Pomp Lamtor1 Sh3bgrl Psme2 Sqstm1 Pdcd4 Ghr Psme1 Grina Oaz1 Tspan3 H3f3a Adipor2
Sptssa Ginm1 Flnb Ctsl Echdc1 Hebp1 Ddx3x Qdpr Cdo1 Apoe Ogn Sdhb Sc5d Gas6 Rbp4 Fabp5 Ghitm Acox1 Cyb5a ADH1A Dram1 Ctsb Etfb Plaat3 C4b
Mtch2 Mmd Mgp Hsd17b12 Cstb Ndufa2
